Organism: Mus musculus
Source: Enrichr library RNAseq Automatic GEO Signatures Mouse
Set type: genes differentially expressed between conditions of a GEO RNA-seq study

Up-regulated or higher (250):
Abat Abcc10 Abcc8 Abcg2 Acadm Acat1 Acer1 Aco2 Acot8 Acox1 Acss2 Acvr1b Acvr1c Ahcyl2 Akr1c13 Akr1c14 Akr1c19 Aldh6a1 Appl2 Aqp8 Arfgef2 Arhgap12 Atp1a1 Atp5mg Atp5pd
Atp6ap2 Atp8b5 Bfar Bnipl Ca4 Cacna1b Capn8 Casd1 Cbr1 Ccdc32 Ccl28 Cdc50b Cdkn1b Celf3 Ces2a Ces2c Cftr Chchd3 Chd5 Chga Chgb Chp2 Cipc Clmn Clpx
Clybl Cmtm4 Coq8a Coq9 Cox14 Cox4i1 Cox5b Cox6a1 Cox6b1 Cox6c Cox7a1 Cox7b Cox7c Cox8a Cracdl Cryl1 Cs Ctdspl Cth Cyp2c69 Cyp2d10 Cyp3a13 Dennd1b Deptor Dhrs11
Dio1 Dop1b Dram2 Ech1 Echs1 Ehhadh Eno3 Entpd5 Entpd6 Epb41l1 Ern2 Esrp1 Etfrf1 Fahd1 Fbxo25 Fcamr Fgd4 Fgfr3 Frat1 Frat2 Fuom Gal3st1 Gfus Ggt6 Glt1d1
Gm27149 Golga3 Golga4 Golgb1 Grpr Gvin-ps3 Gvin5 H2-T5 Hadh Hadhb Hao2 Hint1 Hpgd Hps5 Il17re Inafm1 Ints6l Isca1 Kcnf1 Kcnk3 Kcnk5 Khnyn Lin7c Lrig3 Magi3
Maoa Mdh1 Mgst2 Mical2 Micos13 Mien1 Mkks Mkrn1 Mlycd Mmut mt-Atp8 mt-Co1 Mtrnr2l7 Mul1 Myo5c Nadsyn1 Naga Naip6 Naprt Nbeal1 Ndufa1 Ndufa8 Ndufb8 Ndufb9 Ndufv3
Nedd4l Neu1 Neurod1 Nipal3 Nipsnap2 Nlrp6 Nr5a2 Nt5c3 Ovol1 Pbld2 Pccb Pck1 Pdss1 Pfkfb4 Pigr Pik3c2b Pla2g10 Plce1 Plekha6 Plekha8 Ppa1 Ppara Ppargc1b Ppif Ppip5k1
Prkacb Prkcd Prkcz Prr15l Prss8 Pttg1ip Rapgefl1 Rasd2 Rasef Retsat Rfk Rimbp2 Rnf186 Sbds Scin Sdha Sdhb Sel1l3 Selenbp1 Selenoo Sema4g Sepsecs Slc10a5 Slc20a1 Slc22a23
Slc22a5 Slc25a42 Slc25a5 Slc26a3 Slc35a3 Slc39a9 Slc44a1 Slc5a1 Slc5a6 Smim10l1 Smim14 Smim22 Smim24 Sowahc Stard10 Stard4 Stx17 Suclg1 Sult1d1 Sybu Syt7 Tfcp2l1 Tmem171 Tmem59 Tmem63a
Tmem87b Tmlhe Tnfsf13 Tom1l2 Tpcn1 Trak1 Trim72 Tspan3 Ttc38 Tvp23b Ugp2 Ugt1a1 Umad1 Uqcrb Uqcrh Ush1c Vdac1 Vdr Vps13c Vsig10 Vwa8 Xpr1 Yipf1 Zan Zfp467

Down-regulated or lower (250):
Tbc1d31, Adamts4, Ilk, Mcm4, Stn1, Slc39a10, Csf1, Map7d1, Ltbp3, Tmem123, Srgap2, Fgf7, Cyp8b1, Creb5, Itga1, Nab2, Ehd2, Fxyd6, Samd14, Glis2, Bmp4, Dcakd, Apln, Cdca7l, Gtf2i,
Sntb2, Uhrf1, B4galt2, Dennd5a, Nup85, Rrp1b, Tpx2, Prex2, Pkd2, Abca1, Bmper, Bmi1, Epn2, Ruvbl1, Fmnl3, Mad2l1, Slc41a1, Cavin1, Prpf4, Dnmt1, Pdgfrb, Lhpp, Lmnb1, Heg1, Fam3c,
Col1a1, Maged2, Tuba1a, Actn1, Elk3, Limd2, Ppfibp1, Zc3h7b, Dnajc27, Dnaaf9, Pald1, Arid5a, Pdpn, Tnfrsf9, Mras, Tgfb1, Col5a3, Pla1a, Sh3pxd2b, Flnc, Knop1, Nin, Nup93, Mbd3, Cp,
Set, Nrg1, Loxl2, Tanc2, Ranbp1, Crip2, Npr1, Dusp4, Abca2, Akt2, Tcf4, Sod3, Mmp11, Ahi1, Col5a1, Adamts12, Gpr176, Col12a1, Rhoj, Stxbp4, Cmtm7, Gja1, Elp2, Sbspon, Fscn1,
Abcc5, Fermt2, Creld1, Kif15, Parp1, Smpd5, Cibar1, Lamc1, Ldlrad4, Rfx5, Evl, Arhgef12, Tcaf1, Tpm4, Ift81, Twist1, Serpind1, Wwtr1, Lox, Strip1, Cep55, Pop4, Itgb3, Rps6ka2, Map4k4,
Pea15a, Rgs12, Igf1, Prrx2, Abcf2, Arhgef17, Epb41l2, Khdrbs1, Ttc39c, Noc4l, Baz1a, Plekhh2, Tubb5, Wnt5a, Piezo1, Rrm2, Fads1, Snrpa1, Col4a1, Lrp8, Pitrm1, Cmtm3, Phtf2, Lmf2, Sh3bp1,
Tcf12, Sntb1, Tubb6, Cdr2l, Ifitm2, Mybl2, Ifitm3, Ptpre, Nup107, Il1r1, Septin9, Fbf1, Cald1, Slc12a4, Etv5, Ipo9, Arhgap23, Ctps1, Nhp2, Bmp1, Fen1, Cd276, Plagl1, Ccn4, Sdc3,
Large1, Crem, Fstl1, Loxl4, Prkar1b, D16Ertd472e, Mcrip1, Adam12, Hells, Fbn1, Zfp275, Bok, Thy1, Tcf7, Dkk3, Plod3, Msrb3, Prkd3, Prkab2, Ptma, Tbpl1, Tuba1b, Rcn2, Zbtb38, Spsb1,
Il33, Tulp3, Ltbp2, Elmo2, Ms4a6d, Efemp2, Phldb2, Bmp7, Tnfrsf12a, Atxn10, Myc, Pdgfrl, Mcm3, Pelp1, Rbms1, Tead1, Ints7, Hnrnpab, Ppm1f, Acsl4, Frmd6, Anln, Top2a, Ywhag, Fkbp10,
Csrp1, Slc25a4, Nav1, Ecscr, Kirrel1, Sting1, Nol10, Armcx4, Pld2, Dpysl3, Nxn, Rasl11a, Znrf3, Inhbb, Cdca4, Usp11, Mmp14, Col4a2, Timp3, Il1r2, Lilrb4a, Hhipl1, Col5a2, Prkar1a, Ppm1m

Gene set: Patterns Ans Correspondent Adjacent GSE124029 1
Study: GSE124029
